# BRD-K67439147_-666_A375_6.0_h_10.0_um

Organism: Homo sapiens
Source: Harmonizome dataset LINCS L1000 CMAP Signatures of Differentially Expressed Genes for Small Molecules
Set type: small molecule perturbation
Association: gene-small molecule associations by differential expression of gene following small molecule perturbation
Measurement: gene expression by L1000 assay

Increased expression (29):
- 1060P11.3
- ADGRL1 (adhesion G protein-coupled receptor L1)
- ALOX15B (arachidonate 15-lipoxygenase type B)
- AZGP1 (alpha-2-glycoprotein 1, zinc-binding)
- BTG2 (BTG anti-proliferation factor 2)
- CCDC86 (coiled-coil domain containing 86)
- CDKN1A (cyclin dependent kinase inhibitor 1A)
- CITED2 (Cbp/p300 interacting transactivator with ED-rich tail 2)
- CRYBG1 (crystallin beta-gamma domain containing 1)
- EPHX1 (epoxide hydrolase 1)
- FAS (Fas cell surface death receptor)
- FDXR (ferredoxin reductase)
- GADD45A (growth arrest and DNA damage inducible alpha)
- GADD45B (growth arrest and DNA damage inducible beta)
- GZMB (granzyme B)
- IER5 (immediate early response 5)
- IGFBP5 (insulin like growth factor binding protein 5)
- KLK11 (kallikrein related peptidase 11)
- MAOA (monoamine oxidase A)
- NT5E (5'-nucleotidase ecto)
- NXN (nucleoredoxin)
- PDZK1IP1 (PDZK1 interacting protein 1)
- RGS2 (regulator of G protein signaling 2)
- SESN1 (sestrin 1)
- SFTPB (surfactant protein B)
- SLC24A3 (solute carrier family 24 member 3)
- SLC27A3 (solute carrier family 27 member 3)
- SULF1 (sulfatase 1)
- TNFSF9 (TNF superfamily member 9)

Decreased expression (21):
AP1S2, BST2, CBFB, CD59, CDH2, CEMIP2, EIF4EBP1, FOLR1, GGH, IFIT1, IFITM1, MARCKS, NRIP1, PODXL, S100A2, SLC39A8, TM4SF1, TNC, VPS37B, WFDC2, ZIC1
